Organism: Homo sapiens
Source: Harmonizome dataset Tahoe Therapeutics Tahoe 100M Perturbation Atlas
Set type: drug perturbation
Association: gene-drug perturbation associations by differential expression of gene following drug perturbation
Measurement: gene expression by RNA-seq

Increased expression (100):
- HIF1A (hypoxia inducible factor 1 subunit alpha)
- TXNIP (thioredoxin interacting protein)
- SOS1 (SOS Ras/Rac guanine nucleotide exchange factor 1)
- NAMPT (nicotinamide phosphoribosyltransferase)
- ABCA1 (ATP binding cassette subfamily A member 1)
- SMOX (spermine oxidase)
- GPCPD1 (glycerophosphocholine phosphodiesterase 1)
- NRP1 (neuropilin 1)
- CENPF (centromere protein F)
- MYH9 (myosin heavy chain 9)
- MAP4K4 (mitogen-activated protein kinase kinase kinase kinase 4)
- B4GALT5 (beta-1,4-galactosyltransferase 5)
- UBR5 (ubiquitin protein ligase E3 component n-recognin 5)
- HS2ST1 (heparan sulfate 2-O-sulfotransferase 1)
- OGA (O-GlcNAcase)
- PELO (pelota mRNA surveillance and ribosome rescue factor)
- MKI67 (marker of proliferation Ki-67)
- OSMR (oncostatin M receptor)
- NRIP1 (nuclear receptor interacting protein 1)
- NTN4 (netrin 4)
- KSR1 (kinase suppressor of ras 1)
- SEC23A (SEC23 homolog A, COPII component)
- TMEM156 (transmembrane protein 156)
- TBC1D8 (TBC1 domain family member 8)
- PTBP3 (polypyrimidine tract binding protein 3)
- ADD3 (adducin 3)
- SPRED2 (sprouty related EVH1 domain containing 2)
- WDR26 (WD repeat domain 26)
- MCTP2 (multiple C2 and transmembrane domain containing 2)
- ITGA2 (integrin subunit alpha 2)
- NPM1 (nucleophosmin 1)
- RUNX2 (RUNX family transcription factor 2)
- DST (dystonin)
- RICTOR (RPTOR independent companion of MTOR complex 2)
- VMP1 (vacuole membrane protein 1)
- CAB39 (calcium binding protein 39)
- SPRED1 (sprouty related EVH1 domain containing 1)
- CD109 (CD109 molecule)
- IL6ST (interleukin 6 cytokine family signal transducer)
- NR3C1 (nuclear receptor subfamily 3 group C member 1)
- RNF145 (ring finger protein 145)
- SMAD3 (SMAD family member 3)
- VEGFA (vascular endothelial growth factor A)
- DOCK5 (dedicator of cytokinesis 5)
- YBX3 (Y-box binding protein 3)
- TM9SF3 (transmembrane 9 superfamily member 3)
- CD44 (CD44 molecule (IN blood group))
- ETNK1 (ethanolamine kinase 1)
- HOMER2 (homer scaffold protein 2)
- ARRDC3 (arrestin domain containing 3)
- ATP2B4 (ATPase plasma membrane Ca2+ transporting 4)
- AHR (aryl hydrocarbon receptor)
- LIFR (LIF receptor subunit alpha)
- MIS18BP1 (MIS18 binding protein 1)
- COPA (coat protein complex I subunit alpha)
- TMF1 (TATA element modulatory factor 1)
- VCL (vinculin)
- FBXL5 (F-box and leucine rich repeat protein 5)
- RBM39 (RNA binding motif protein 39)
- ARHGEF12 (Rho guanine nucleotide exchange factor 12)
- MAP3K9 (mitogen-activated protein kinase kinase kinase 9)
- ACTR3 (actin related protein 3)
- SLC44A1 (solute carrier family 44 member 1)
- NPC1 (NPC intracellular cholesterol transporter 1)
- ZNRF1 (zinc and ring finger 1)
- PPFIBP1 (PPFIB scaffold protein 1)
- SIPA1L1 (signal induced proliferation associated 1 like 1)
- WAC (WW domain containing adaptor with coiled-coil)
- DUSP5 (dual specificity phosphatase 5)
- FNBP1 (formin binding protein 1)
- MNAT1 (MNAT1 component of CDK activating kinase)
- TRIP12 (thyroid hormone receptor interactor 12)
- PHC2 (polyhomeotic homolog 2)
- RB1CC1 (RB1 inducible coiled-coil 1)
- RAB31 (RAB31, member RAS oncogene family)
- PSME4 (proteasome activator subunit 4)
- BNIP3 (BCL2 interacting protein 3)
- RNF24 (ring finger protein 24)
- RBMS1 (RNA binding motif single stranded interacting protein 1)
- RAB8B (RAB8B, member RAS oncogene family)
- ACBD3 (acyl-CoA binding domain containing 3)
- TPR (translocated promoter region, nuclear basket protein)
- NEK7 (NIMA related kinase 7)
- ASPM (assembly factor for spindle microtubules)
- NPAS2 (neuronal PAS domain protein 2)
- LMCD1 (LIM and cysteine rich domains 1)
- TGFBR2 (transforming growth factor beta receptor 2)
- HELZ (helicase with zinc finger)
- USP12 (ubiquitin specific peptidase 12)
- PTPN12 (protein tyrosine phosphatase non-receptor type 12)
- EXT1 (exostosin glycosyltransferase 1)
- CORO1C (coronin 1C)
- TENT2 (terminal nucleotidyltransferase 2)
- STAT3 (signal transducer and activator of transcription 3)
- GOLT1B (golgi transport 1B)
- SREK1 (splicing regulatory glutamic acid and lysine rich protein 1)
- PIP4K2A (phosphatidylinositol-5-phosphate 4-kinase type 2 alpha)
- FMN1 (formin 1)
- STK24 (serine/threonine kinase 24)
- UBE2E3 (ubiquitin conjugating enzyme E2 E3)

Decreased expression (100):
NRG1, HSPA5, FN1, HSP90B1, PTMA, CXCL8, HMGA2, TMSB10, PTGS2, SQSTM1, HSP90AA1, HLA-B, S100A6, FTL, VIM, TPT1, ACTG1, CANX, TMSB4X, MRPS6, SLC5A3, ATP1B1, IFI27, LIMCH1, TRIO,
ENO1, KCNMA1, STC2, ITGA1, IER3, S100A10, RPL35A, PLIN2, ZFP36L1, GAPDH, P4HB, SERPINE2, LMNA, APBB2, POTEF, SOX4, TFPI2, SCD, RACK1, RPS24, HMGA1, RPL37A, SLC25A37, CADM1, ERRFI1,
INTS6, TMEM165, RPS8, PHLDA1, RPL31, RPL26, IFI6, RPLP1, TM4SF1, RAI14, B2M, ZSWIM6, SYT1, IGFBP3, MT2A, PDIA3, ASPH, CALR, IRF2BP2, HILPDA, SFRP1, SPDYA, RPS29, RPL38, CTSD,
RPL34, S100A9, RPL9, LRRC23, RPS21, LOC102724023, SLC35F3, RPS25, NAP1L1, AEBP2, HLA-A, RPS27A, RPL23, SOX5, RPS11, RABGEF1, RPS27, RPL37, SEMA4A, MARCKS, ABL2, SLC38A2, EIF1, PDIA4, RPS19

Gene list: Bicalutamide_SW 900
Bicalutamide perturbation in SW 900 cell line (Tahoe Therapeutics)
